Organism: Homo sapiens
Source: Harmonizome dataset LINCS L1000 CMAP CRISPR Knockout Consensus Signatures
Set type: gene perturbation
Association: gene-gene associations by differential expression of gene A following perturbation of gene B
Measurement: gene expression by L1000 assay

Increased expression (250):
AQP3, CXCL14, GNAS, DEGS1, CALML5, SLC47A1, AMDHD2, NVL, FRZB, PLK1, NFATC3, IL17RB, SCGB1D2, PPP1R13B, SPINK5, CD200, PWP1, TLCD3A, TMT1A, HMGCS1, PDCD4, CDCA4, CLDN3, FXYD2, HOXC6,
KIF20A, FABP1, FABP7, FAM162A, LTB, TFDP1, CPE, SLC37A4, DPP4, XPO7, CRIP2, SOSTDC1, XIC, SC5D, SLC25A13, PCYOX1, HELLS, ENO1, PHTF2, FST, GAL, L1CAM, CST6, REEP1, LORICRIN,
ASRGL1, NRGN, NUSAP1, TXNDC9, COBLL1, LRP2, MCM6, REEP5, ESD, CDC42, GRB14, TYRP1, PSMD6, INSIG1, BBOX1, LAMP5, SLC3A1, H2AZ2, SFPQ, MYBL2, POGLUT2, SPON1, HS2ST1, ASTE1, LGR4,
DHCR24, RXYLT1, NFIB, IRX5, CCNA2, FGFR3, NPIPB3, DHFR, SCN3A, SLC6A15, MRPL3, GNPTAB, TMEM45A, TMPO, IMPA2, HAT1, CARHSP1, UBE2C, SIRT3, IARS2, CCNE2, CCNF, CXCL12, RRM1, DMTF1,
KCTD12, U2AF1, BIRC5, FASN, H1-10, CENPF, SKAP2, PCSK1N, SMC1A, CAND1, SOWAHC, IFRD2, CNBP, ASF1B, PCNA, DSG1, ASPM, DCLK1, XRCC5, SRSF6, MTCH2, TGFBI, CENPE, METTL8, BPHL,
MYH11, SKIC8, COL18A1, PEX3, CHD9, EIF4B, ID4, ITGBL1, CXADR, PLEKHA5, INSM1, RELN, SET, GBA3, GLO1, ESR1, RAB4A, RNASEH2A, ARSL, CDCA3, CALD1, HMGN2, ARNT2, TUBD1, FARP1,
COG7, TMBIM4, SRSF7, FOXC1, AQP1, DCAF7, TRA2B, C1QBP, RPA3, ICMT, VANGL1, PTTG1, SQLE, HNRNPA3, MCM2, SERPINF2, CKAP2, CADM1, KPNA2, ATAD2, EML4, GGCT, EPRS1, NUP210, PRC1,
PDLIM3, GALNT6, RPL14, PPP1CB, OXA1L, CNPY3, PDLIM2, PRKAR2A, CIRBP, LCE2B, TGFBR2, FBL, SCGB2A1, TRMT5, PHB2, COL8A1, PRR7, ARMCX6, CDH16, MEF2C, DCK, NSG1, STMN2, RPS25, IDH2,
DLX2, PTPN13, TDP1, PER3, NPM1, RUFY3, LPCAT1, AURKA, HOXD1, RGS10, ADK, CDH1, OSGEPL1, PRR11, PRPF4, ZFYVE21, PRKD3, ZG16, BCLAF1, ARL5A, GTF2I, RNF167, PEBP1, NAP1L4, CGA,
TNFSF13B, SHLD2, EGLN3, APEX1, SLC16A6, ADGRA3, CHGB, SRM, AHCY, EIF3E, NCALD, THBS2, SEPTIN7, MATN2, DENND1B, MRPS18B, POLE2, SFTPC, LOX, ATP5MG, NELFCD, PCK1, MAP2K6, PEG10, GJB1

Decreased expression (249):
S100P, CXCL8, S100A9, IFI27, ATF3, KRT19, TCN1, MAGEA3, CXCL10, CCL20, AZGP1, S100A12, TLR4, SERPINA1, FXYD3, TGIF1, IRS2, CEACAM6, CD163, SAMSN1, NAMPT, PLAUR, AREG, CXCL11, XAF1,
LTF, C1QB, CXCL1, CAV2, MX1, GBP2, S100A8, MS4A4A, CD38, VEGFA, CYBB, ISG20, TMEM158, TNFAIP2, TRIM22, PITX3, CNTN1, HCLS1, LGALS3BP, RELB, MX2, ACSL1, MT1X, MDK, IFI6,
TNFRSF10B, C1QA, ALDH3A1, FOSL2, UBE2L6, GPRC5A, SMAD3, TRIB3, ITGAM, ALDH1A1, C5AR1, RSAD2, CHP1, IGFBP6, AGR2, CEBPB, GBP1, SLC7A7, CXCL13, SAT1, IDO1, GPX2, LCN2, TRIB2, IL1RN,
ASNS, IFRD1, GADD45A, WARS1, LY96, EREG, GALC, TRIP6, ANXA3, LCK, HMOX1, NCF2, G0S2, BCL2A1, HERC6, CES1, CD55, RPS4Y1, OAS2, MYBPC1, RND3, LAMC2, ACADVL, DUSP5, FPR1,
GABARAPL1, BIRC3, SOD2, JMJD6, IKZF1, FCGR3B, TPM2, APOBEC3A, RCAN1, HP, NTS, KRT18, TLR2, PRKAR2B, RNF19B, HBEGF, QKI, ADAM9, TBX3, CPA3, IFI44L, CAV1, CPD, VWF, AQP9,
BASP1, CXCL5, PFKFB3, FIS1, MS4A6A, BIK, CHAC1, ALOX5AP, ZEB2, HTATIP2, RARRES1, YARS1, ALOX5, ADM, LARP6, PDGFC, CCR1, STEAP1, TP53I3, GPX1, ADGRG2, TFF3, TFF1, RRAGD, FOXO1,
DDIT3, CD14, PODXL, TYMP, HOXB2, FCGRT, SPRY2, MCTP1, CXCL3, IFIT1, TSPO, FYB1, SRPX2, ARL14, GZMA, FTH1, APOL6, ANXA10, ADRB2, IRF9, MOCOS, TSPAN8, ISG15, SERPINA3, CCL4,
TMEM176B, GPR137B, CSRP2, MYB, CSF2RB, SLC2A10, EIF1AY, ARHGEF2, GBA1LP, MAGEA11, NIBAN1, NME3, SNAPC1, TGM2, PHLDA1, UAP1, OAS1, STX4, SLC14A1, MT1M, OGFRL1, CD86, KRT23, MAGEA12, SIK1,
HSPB8, RRAS, TNNT1, DRC9, IL15RA, IL1B, BLVRB, GLUL, ITK, EMP1, S100A11, SERPINB2, KRT13, IRS1, DKK1, GFPT2, KRT7, IL33R, PDZD2, IGFBP2, TNFAIP6, MNDA, SPON2, MYO1C, MSMB,
SLC25A37, DEPP1, PLTP, PELO, DHRS2, ABLIM1, LTBP1, GADD45B, IL15, KPNA4, PSAP, KLHL41, CFB, PMAIP1, MYOF, CDKN1A, TSPYL5, INPP4B, ANXA1, PLPP2, ARID4B, EIF5A, PCDH17, STAT6

Gene set: PLK5
polo like kinase 5 (inactive) (NCBI Entrez Gene Database, 126520)
Link: https://ncbi.nlm.nih.gov/gene/126520
